# CRCGN012_HEPG2_24H:A24

Organism: Homo sapiens
Source: Harmonizome dataset Carcinogenome Chemical Perturbation Carcinogenicity Signatures
Set type: small molecule perturbation
Association: gene-small molecule perturbation associations by differential expression of gene following small molecule perturbation
Measurement: gene expression by L1000 assay

p-anisidine.hcl 1.23 um perturbation at 24 h in HEPG2 (Carcinogenome)

Increased expression (29):
UBQLN2, CCDC92, CHMP6, DYNLT3, INPP4B, CYCS, RPL39L, C2CD2, DCUN1D4, HERC6, RELB, LCN2, E2F2, P4HTM, GSTZ1, PPARG, NSDHL, MTERF3, SIRT3, PRKCQ, CCL2, KLHL9, ANO1, MAPKAPK5, CEBPD,
SFTPB, TUBB4B, FLVCR2, TIMM22

Decreased expression (19):
- LDHD (lactate dehydrogenase D)
- TLCD3A (TLC domain containing 3A)
- GTPBP8 (GTP binding protein 8)
- HSD17B11 (hydroxysteroid 17-beta dehydrogenase 11)
- SNX6 (sorting nexin 6)
- UGDH (UDP-glucose 6-dehydrogenase)
- DNM1L (dynamin 1L)
- IER3 (immediate early response 3)
- ITGB1BP1 (integrin subunit beta 1 binding protein 1)
- NVL (nuclear VCP like)
- TM9SF3 (transmembrane 9 superfamily member 3)
- SLC7A5 (solute carrier family 7 member 5)
- RFC2 (replication factor C subunit 2)
- DDIT4 (DNA damage inducible transcript 4)
- NGRN (neugrin, neurite outgrowth associated)
- ARNT2 (aryl hydrocarbon receptor nuclear translocator 2)
- ASAH1 (N-acylsphingosine amidohydrolase 1)
- BCAP29 (B cell receptor associated protein 29)
- BIRC2 (baculoviral IAP repeat containing 2)
